# CPC006 SKM1 6H-y27632-4.0

Organism: Homo sapiens
Source: Enrichr library LINCS L1000 Chem Pert
Set type: genes differentially expressed after treatment with a drug or compound
Resource: https://clue.io/

Up-regulated or higher (65):
HUS1, KIR2DS5, ASH1L, KAT8, MPZL1, MLEC, TNK2, HEMK1, ACTL7A, KCNQ2, IQCH, ERBB3, ASGR2, PTPN22, PRPF18, CNPY3, AHNAK, FSD1, FBXO7, ZNF10, HOXC10, ACAA2, ZFAND5, NUSAP1, PRR14,
TBC1D1, KCNMA1, HNRNPA3, KCNK5, CCND2, FGA, CYP1A2, ABCA5, TACC2, SFRP1, ACTL6B, IDUA, CDH3, ABCA6, HLA-DOA, COX7A2, COX7B, TCF12, IL16, ULK2, NTRK2, ITPK1, APOC4, YRDC, PHKA1,
SYNRG, USP15, CUL9, MIA2, ACD, IREB2, IRF5, COL4A3, ALPG, NALF2, EHD2, DNMT1, PKLR, TCP11L1, IFT122

Down-regulated or lower (74):
FMO2, CXCR3, BCAT1, GRK3, CERS4, BCL2, MAPKAPK5, CD7, CFLAR, PCMT1, HADHB, AOX1, CSTF1, CCDC25, CCNF, EXOC2, ATP2A3, CLEC1B, GNAS, CD24, BAHD1, ANKRD36BP2, CASP10, GABBR2, BCLAF1,
CALM1, LSR, GAL, CIB2, ARHGAP25, LMF2, ENG, IL13RA1, HFE, CENPS, PPIG, PYCR1, CTNNA1, H2BC8, BSPRY, ATP5MG, AFM, ARMC1, TMEM109, ALDH9A1, ABCC6, DOCK6, GAPDH, ALDOA, SLC25A16,
CDH6, DHRS2, CUL5, B4GALT1, COPS8, ATP5MJ, TICAM1, TSPAN6, CASP2, CCR3, ITGB5, CNTLN, GRM1, DLGAP4, CPNE6, ABCG1, CYB5B, RRN3, CYLD, EDA, TFDP1, FAM163A, ARID1A, CALD1
